# LDN-212854

Organism: Homo sapiens
Source: Enrichr library LINCS L1000 Chem Pert Consensus Sigs
Set type: genes differentially expressed after treatment with a drug or compound
Resource: https://maayanlab.cloud/sigcom-lincs/#/Download

Up-regulated or higher (246):
ST3GAL5, YTHDF1, C1R, MYC, PANK3, ADM, TRIB1, AKAP9, CHD1, LHFPL2, ADORA2B, MGA, ANXA1, IFNGR1, RAE1, G3BP1, SIK1, IL24, USP7, NOTCH2NLA, SPEN, PMAIP1, NAV2, SPRR3, SLC1A4,
SPARCL1, SNCA, SERPINB2, OXA1L, EFEMP1, EIF3A, LETM1, CXCL10, HLA-DQA1, JCHAIN, LEF1, PSMB4, SRPK1, NOL6, NGDN, ZBTB43, PRKCQ, KIF5C, SOD2, AHSA1, HSPD1, DLK1, CAB39, YWHAZ, MED1,
IGFBP2, SLA, SAR1A, LEFTY1, KDM5D, ATP2B1, KLF4, KLHL21, CD1E, FGG, FAF2, ARFGEF1, YTHDC1, C1S, GSPT1, TUBB2A, UTP14A, DUSP4, NETO2, IKBKE, SET, GPRC5A, DNAJA1, FKBP5, DCUN1D4,
FOXF2, NUP58, SLC35F2, SCGB2A2, TOMM34, PNN, HMOX1, DNMBP, TXNL4B, TFAP2C, MAN2A1, ESF1, GOLGA3, NOP16, HSPA1A, CD55, PRPF3, ZBTB16, SLIT1, WDR3, PLAA, FOXJ3, FMOD, TNFAIP3, DNAJB6,
GEM, NOP2, CEACAM6, ZFAND5, DDX21, PAFAH1B1, C3, KRT5, PI3, NFKB2, BCLAF1, PLIN1, CD163, MMP9, RNASE1, NECAP1, RRP12, COL6A1, CD3D, UBE3C, CD320, SMAD1, JAG1, BMP4, SLCO4A1,
HSPE1, LARP4, SPRR2B, CXCL2, YRDC, PGGHG, PID1, PTN, ABHD4, TMEM45A, COL6A3, CFLAR, ODC1, ANP32E, SIRT3, RRS1, PTRH2, ISG20, HNRNPA3, STAB1, WDR12, LCP1, PER2, BAMBI, CHD7,
AKR1B10, FSD1, TSPAN5, HSPA8, RBM28, TRPA1, USP3, RBM39, PELI1, F3, TBC1D8, NOLC1, ARHGEF7, TRAF1, CXCL8, CHIC2, RUFY3, KANK1, TOMM70, OGA, CSTF2, DRC9, RANBP2, APOD, HSPH1,
UPF2, WDR43, CD83, CELF2, CCL20, TMEM131L, DNAJB1, MLLT11, GTPBP4, CHORDC1, SERPINB8, SLC7A6, COL4A6, KHDC4, ZEB1, PDGFRA, NME1, FST, MAX, SQSTM1, BASP1, AQP3, ANKRD11, KPNB1, UCK2,
ZFP36, NR4A2, AUTS2, CTSK, FCGBP, HSPA6, PUM3, AREG, FN1, IL6R, SRPX, ADH1B, JAM3, NOD2, DNAJC7, LGALS8, SNX11, EAPP, FUBP1, HSP90AA1, CSNK2A1, GPATCH8, MYH11, EEF1A2, CD84,
NEDD4L, FOXG1, JMJD6, KYNU, RGCC, TFPI2, FOXF1, KLHL18, PRRC2C, WAC, MARCKS, SLC38A1, CYB5R1, MED13, EIF5B, KLHL9, SQOR, PMP22, GNL3, RALA, TRAF5

Down-regulated or lower (248):
ETV5, CAT, ASAP2, KRT19, CHRDL1, PXN, ITPK1, GUCY1A1, BIRC2, RBP1, BCL3, IMPA2, BCL2L1, SMAD7, CDKN2C, CAV2, SLC25A1, PCGF2, TBC1D1, ISYNA1, GSTM3, MARCO, AGBL5, KCNJ15, PCYOX1,
IDH2, SH3BGRL3, WASHC3, CCNG1, ALDH7A1, YAP1, FHL1, HMG20B, PDK4, CDKN3, PHGDH, HOXC6, TRAPPC6A, SFRP1, ALDOC, ALCAM, AP2M1, UGT2B28, ST6GALNAC2, CYP4F3, CFI, STMN1, SEC14L1, SIDT2, GJA1,
LXN, ALDH1A1, ENPP1, OLFM4, PLSCR3, KANK2, NECTIN3, NME4, ESR1, EMX2, SMAD6, MYRF, NDNF, ID4, RAB21, CAPNS1, LAPTM4B, SLC47A1, ACP5, TRIM2, TGM2, ADO, ETFB, SLC26A4, ID1,
B4GAT1, GIPC2, ACAA2, CCL5, NOX4, KIF20A, CLGN, GLRX, ALDOB, SLC25A20, LSR, GTF3A, DLGAP5, CDH3, TGFB1, ELF5, ADAMTS5, KRCC1, RRAS, AKR7A2, THAP10, GNG10, ERLIN2, TMEM106B, MATN2,
AZGP1, PLXNB2, RARRES1, HOXC10, TARP, PFKL, ILK, BCAM, COX7A1, EXT1, TXNIP, ENPEP, MANSC1, GNA11, GNAI2, CRIP2, PLAAT4, ADD3, SLC4A4, LGALS1, ICAM3, SLC2A10, PLIN3, SERPINB6, CDC20,
WDTC1, MGP, ITGB4, SDC2, OAT, CCDC92, PYCARD, SLC3A1, NQO2, PAFAH1B3, ID2, KYAT3, FOXM1, TAX1BP3, ARFGAP3, PIP5K1B, RALB, NIPSNAP1, PPP2R3C, CTNNAL1, ECH1, GATA2, RABAC1, GPSM2, PXMP2,
ANKRD10, ZBED2, ICMT, CLIC3, ADIRF, APLP2, PGRMC1, XYLT1, NTS, EIF4EBP1, DGKZ, TMEM106C, PRDX2, SORL1, ACADVL, BEX1, LDB2, CEACAM1, RHOC, MYBPC1, ALDH4A1, GCNT1, TSPAN13, FXYD5, ACSL1,
CCNB2, CD52, ACSF2, HCFC1R1, KLF10, OSBPL9, LBH, KRT7, CLIC5, MYL6B, CES2, BCHE, HPCAL1, RHOBTB1, SORD, PHYH, MAN1A1, NUCB1, GABRP, LEPR, FSTL1, DDAH2, PPA1, ZNF226, CHST12,
ADGRG2, NR2F6, RPS6KA1, TSPAN6, TMEM158, PTGER2, ENPP2, ZFYVE21, TLE5, GUSB, TMT1A, CCNB1, RAMP1, MYCN, SNX7, LIPA, IARS2, TECR, POLR2I, TGFBR2, RIDA, KEAP1, VCAM1, AKT1, SLC39A4,
ANXA4, FKBP1B, LGR5, TFPI, CUX2, TARBP1, PRUNE2, CCR2, SLC1A1, PLAC8, ANPEP, S100A13, AP2S1, MYBL2, CPQ, PBK, LSP1, MMP7, CLIC1, DDAH1, PDZK1, OPN3, AKR1C3
